# PFKL_OE_GDS4410_75_human_Biceps muscle

Organism: Homo sapiens
Source: Harmonizome dataset GEO Signatures of Differentially Expressed Genes for Gene Perturbations
Set type: gene perturbation
Association: gene-gene associations by differential expression of gene A following perturbation of gene B
Measurement: gene expression by microarray

Increased expression (196):
CFAP99, RAP1GAP, CASC23, GADD45G, CBLL2, ACTN3, COL22A1, LDAF1, LOC285593, LOC149351, CCDC85C, LINC01019, UTS2R, DCAF12L1, ARHGEF12, TMEM52, ASB15, POU6F1, LRP1B, PCDHA10, CALML6, GPT2, SULT4A1, LST1, MYLK4,
GOLGA8IP, NALF1-IT1, SCTR, LMOD1, UNC13A, FAM238C, CES1, LIMD1, DDX46, CABP4, RIPOR2, PRAMEF10, MYOC, EPB41L2, TOMM40, GH1, ZNF273, CPA3, MSTN, HYDIN, PROX1-AS1, HEY2, VLDLR-AS1, LOC101928167, CBFA2T2,
KIZ-AS1, GADD45B, RSAD2, LINC00173, MLF1, SCRN1, PLA2G10, WNT5A, IGSF22, SMTNL1, PAIP2B, KIR2DS4, LOC647323, ST8SIA4, BTBD2, EPSTI1, ITLN1, MYLK2, TNPO2, SLC25A53, CIMIP2B, CLDN23, KHDC3L, UBAP1L, EFNB3,
H2BC21, RECQL, DCP2, SMAD7, TTTY2, SLC49A3, LOC100128416, RAB40C, SNCAIP, ANKRD20A5P, ARID2, OSBPL3, PLIN1, CDC14C, MARK2, LOC646736, DBF4B, MAOB, CASP8AP2, KAT14, CYP4V2, COL7A1, LOC100132167, TPSB2, VPS37A,
RBM47, TSPAN8, LASP1NB, AGAP11, LOC100506730, FHL2, FABP7, HDAC2, KIF7, IER5, SERPINE2, RNF17, NTHL1, LRCH3, SIAH3, PAX8-AS1, P2RX2, CATSPERZ, EYA1, SCIN, NCOA6, DUSP10, PTPN14, TNFSF14, LOC389831,
H2BC5, TMPRSS2, NVL, CXCL9, MN1, HOXC10, NMBR, LOC554207, TMCO1, FRMD4B, HRG, RHOD, TRAJ17, TPSAB1, NPAT, ENPP4, RGS19, STPG2, TAS2R8, LOC284080, FNDC1, CA2, OSGEP, GDA, NTF3,
PLPPR1, EGFLAM-AS2, SIM1, AKR1B10, LINC00330, IL17D, INVS, PRDX5, DAPL1, MAP2K6, CD69, ADIPOQ, NOS3, OR2L1P, FNDC8, HIF1A, LOC100505978, ARRDC2, DPT, SOX1-OT, ADGRA2, SLC17A9, ABCB5, PARD3B, RPL18,
RASA4, LOC643733, PRKCQ, GNMT, FOS, RACK1, GDAP1, LOC151121, HAR1A, ZBTB6, HDGFL2, AQP4, LGR5, IL6, LRP6, GLI4, MYL5, FOXE1, GARIN1B, PDLIM1, PHTF2

Decreased expression (275):
ABCC9 ACP1 ACSM1 ACYP2 ADAM3B AGBL1 AHNAK2 AKR1C2 AKR1C3 ALDH1B1 AMN ANKRD1 ARHGAP36 ARRDC4 ASB14 ASPDH ASS1 ATG14 ATP13A3 ATP6V0A2 AVPI1 BAALC-AS2 BCAR3 BRI3 BTNL8
CAMK2B CAPN13 CAVIN3 CD1B CDK18 CENPW CES2 CFHR4 CHI3L1 CHMP4C CLDN17 CLEC2B CLIC6 CMTM2 COPB2 COPRS CPA4 CPVL CRISPLD1 CSF3R CSPG4 CST6 CTSD CYP3A43 DDN
DKFZP586B0319 DLK1 DNAI3 DNAI4 DUSP13B DYNC2I2 EFCAB7 EFNA1 EGR3 ELF3 EMID1 ENTREP1 ERICH3-AS1 ERV3-2 ESCO1 ESRRA EXOSC7 FAM78A FANCE FBXW12 FCMR FGF9 FHOD3 FLJ11292 FLJ16734
FLJ41170 FLJ41455 FMO1 FOXI1 FZD10 GCHFR GDPD5 GORASP1 GPNMB GPX3 GRAMD4 GSDME GTF3C3 HAVCR1P1 HCFC2 HK1 HMCN1 HS6ST2 HSPA13 IFFO1 IGFBPL1 IGFN1 IL17RB INPP5F ITGA5
KANK1 KCNE5 KLF5 KLHL34 KLHL40 KRTAP4-8 LATS1 LBP LDLRAD3 LINC00161 LINC00242 LINC00622 LINC00656 LINC00923 LINC01126 LINC01465 LINC02145 LOC100128922 LOC100132319 LOC100268168 LOC100506563 LOC100506870 LOC100506922 LOC101929517 LOC153684
LOC339539 LOC339862 LOC728613 LOC728805 LOC93463 LY96 MAU2 MED26 MEG3 MEG8 MEG9 MEST METTL21C MFHAS1 MIR137HG MON2 MPZ MRPS18B MUC3A MUC6 MYBPH MYH3 NAT2 NCAM1 NCKAP5
NDP NELFA NIBAN3 NNAT NNMT NOG NPR3 NQO1 NQO2 NRAV NRBF2 NUP188 NUPR1 OGN OK/SW-CL.36 OR51M1 OR5P2 P2RX5 PARM1 PCDHB10 PCDHB15 PCDHB16 PFKL PHLDA3 PIGK
PIM2 PLA1A PLA2G15 PLA2G7 PLEKHO1 PMAIP1 PNMA8A POMZP3 POU3F1 PRKAB2 PRKAR2B PRMT1 PRODH PROM1 PRR7-AS1 PRUNE2 PRXL2C PTN PTPRN PTPRR PWP1 PWWP2B PXDN PYGL RAB17
RAB40B RAD9A RAX2 RCAN2 RGMB-AS1 RHOBTB2 RIMS2 RNF180 RNF217 RNF6 RNF8 RPS5 RTP1 RYR3 S100A13 S100A16 S100A2 SCGB1D2 SCN5A SCP2D1 SERPINA3 SERPINA9 SFXN5 SLC16A5 SLC16A7
SLC24A2 SLC26A9 SLC38A1 SLC39A5 SLC9A2 SLCO1A2 SLPI SMARCD3 SMCR8 SNORD114-3 SNX7 SOX8 SPAM1 SPON2 SRXN1 ST6GALNAC2 STC2 STMN2 STN1 STX17 STX1A TANGO2 TAS2R4 TET2 TIMP1
TMEM140 TMEM178A TMEM95 TMT1B TNFRSF12A TOGARAM2 TP53I3 TRABD2B TRIM16 TRIM67 TUBB6 UCP2 VAT1 VPS29 VSIG1 WDR45 WDR48 WFDC2 XRCC6 ZBTB38 ZFAT ZNF277 ZNF385B ZNF700 ZNF883

Study: GDS4410
Link: http://www.ncbi.nlm.nih.gov/geo/query/acc.cgi?acc=GDS4410
